# CPC014 VCAP 6H-hy-10159-10.0

Organism: Homo sapiens
Source: Enrichr library LINCS L1000 Chem Pert
Set type: genes differentially expressed after treatment with a drug or compound
Resource: https://clue.io/

Up-regulated or higher (30):
ADCY2, AFF1, AKT1, ANKRD12, ANP32A, ARL6IP4, ASMT, ASRGL1, C5, CBLL1, CCDC93, CCL18, CDHR1, CES2, CPA4, CYP2W1, DNAH6, DNAH9, DYNC2LI1, IDH2, IGFBP1, JUN, MNAT1, PPARG, RBM15B,
REX1BD, RRP8, SNCA, STX1A, XBP1

Down-regulated or lower (14):
ADRA1A ANKRA2 ATOSB BPHL CAD CBFA2T2 CHMP6 DSG2 GNL3L IFNA14 IL16 NAXD NR0B2 SHTN1
